Set: CRCGN015_MCF10A.TP53.M_24H:F17
Species: Homo sapiens
Database: Harmonizome dataset Carcinogenome Chemical Perturbation Carcinogenicity Signatures
Description: oxymetholone 33.99 um perturbation at 24 h in MCF10A.TP53.M (Carcinogenome)
Set type: small molecule perturbation
Association: gene-small molecule perturbation associations by differential expression of gene following small molecule perturbation
Measurement: gene expression by L1000 assay

Increased expression (429):
WIF1, KCTD5, NR3C1, HMOX1, SSBP2, CNRIP1, TXNRD1, MLLT11, SERPINE1, CTSL, PPP1R13B, NCK2, PCK2, WASF3, GLRX, STAMBP, SQSTM1, RFC5, TLCD3A, GCLM, TNFRSF1A, MKLN1, AKR1C1, SLC25A13, PRDX1,
NQO1, CRLF1, DNAJB2, GNA15, IL1B, PHGDH, DDX10, G0S2, ASH2L, HMCES, CABYR, FHL2, SYNM, RBKS, USP9X, LAMB3, EGR1, AKR1C3, CASP7, PTHLH, BCOR, CES1, CHST7, SLC7A11, SOWAHC,
JMJD1C, PHKA1, ADIRF, KCMF1, OSGIN1, SRP14, CLIP1, AATF, PCOLCE2, PPP4R1, ZEB2, UGDH, POLD4, IQCB1, ID1, CDIPT, UCHL1, MICAL1, PHF21A, USP36, CSNK1A1, GSR, CLIP4, CYTH1, TSKU,
AKR1B1, PDGFA, CYP24A1, CNDP2, TACC2, ABCC2, LRP10, IER3, NUCB2, MAOB, CAVIN1, SERPINB8, TRIM16, SULT1A2, HMGA2, ALAS1, SEPTIN10, PSMD10, GATA6, TTC17, SMAD3, MARK3, MORF4L2, ID4, SYNPO,
COL4A1, RXYLT1, MSLN, MVP, BIRC7, GSTA4, RAP1GAP, SMN2, LPXN, STXBP3, ATP1B1, THBD, RFTN1, ARCN1, ADA, BOLA2B, RFX5, CYB5R3, CLDN5, RAB13, PFN2, ACVR2A, NUDT9, MAP2K1, DIXDC1,
DSTN, ETFB, CHMP1B, HAUS2, CRYBG3, RNF34, CAVIN3, LRRC41, ETS2, LMO4, KIT, SIAH1, POPDC3, FAM222B, PTPRM, CFH, HGSNAT, RBM22, MEF2A, GK, FAH, GPD1, PTPN1, PIR, PSMD2,
CDYL, BDKRB2, PGRMC1, FADD, ANXA5, CD34, ALDH2, PLAUR, GFPT1, KLHL27, IST1, COPZ2, PSMD11, ARHGEF2, SEMA3G, NXT2, KRT15, RAP1B, MILR1, SPAG9, CPE, IFT88, GNG11, TIPARP, KLRB1,
TCF12, ECHDC3, PLPBP, ATP2B1, PPFIA1, GDI1, SLC2A6, ABCA8, SLC35G2, ULK1, ALDH3A2, SART3, GNL1, FAM114A1, SCCPDH, MARCHF7, ASPH, EPAS1, IER2, FGG, PPP3CC, MAFG, CHST15, HCCS, ST3GAL1,
CPM, DUSP4, RB1CC1, DVL3, SLC39A7, STAG3, CEMIP2, VWA5A, HHIPL2, OSBPL9, MAF, PGM1, LRCH3, ATP6AP2, TMEM45A, LHFPL2, GABPB1, SPHK1, SEC31A, ABLIM3, TRIP4, ZHX2, IL1A, ACBD3, EPHX3,
ARIH1, EIF4EBP1, TNPO1, P4HA2, UPF2, CDPF1, MED8, AVPI1, POLI, PEX13, PSMC1, NEDD4, ID3, TUBGCP5, VPS35, KEAP1, COPB1, AXL, ITGAL, SCAND1, HEY1, GABARAPL2, PPARG, NDUFAF3, MAP4K4,
BHMT2, ZBTB35, PRPSAP2, RTL8C, TMEM35B, SH2D2A, TPO, MRPL18, PRKRIP1, PRKRA, LUZP1, M6PR, RAB4B, CHD4, GTF3C1, RAB1A, STAT3, PDGFD, PHF10, STAM2, PRMT3, ABHD14A, UBE2A, CTSA, RPH3AL,
PTK2, USP11, AOC3, IMPA2, GCLC, ARHGAP12, MAPK6, MCAM, ANKRD11, PHYH, NPIPB5, TNFSF14, ITGAV, DDX24, VPREB1, LOC100652777, PELO, MN1, RAP1GDS1, ECI2, ZNF706, NUP153, GPC1, CMPK1, TRMT2B,
OFD1, DEGS1, GSAP, BLTP3B, PPP1R11, NKX2-1, ADH1C, NOTCH2NLB, CORO1C, CCL20, TNS2, SPATA2L, RMC1, MBNL2, ZNF205, KDM6B, SLC12A8, CYB5A, LEFTY1, STX4, NONO, CYP1A1, FRZB, CDS2, FOSL1,
EIF3CL, ZBED2, AGFG1, LYPLA1-TCEA1, RIN2, GSTA1, YWHAZ, LARS1, APOL1, KCNJ15, NR2C2, GBE1, UBL4A, RAB9A, HAMP, SIRT7, MMRN2, CYBC1, COPG1, UBA6, WWP1, CMAS, GTF2H2C, BMP2, NECAB2,
RTN4, BCAP31, TRAFD1, COG5, DGUOK, CHIC2, HDAC3, MYO5C, TRMT1L, LGALS1, HBEGF, DDHD2, PPCDC, COL9A3, NPIPB4, FOXF2, CCDC85B, TRIM13, ACOX2, YBX1, IL3RA, MAP1LC3C, DDX27, FIP1L1, DCUN1D2,
GABARAPL1, DECR1, DLX2, ULBP2, DSE, ARHGEF6, TRAF3, DCBLD2, CSGALNACT2, CLDND1, RELB, VAT1, OSBPL1A, GATC, DYNC2I1, NSFL1C, PSEN2, BTBD7, KLC1, TAF2, NINJ1, UFM1, BCL11A, QRICH1, LPIN2,
DHX32, ATP6V1E1, DHRS4, NTS, MPG, RBM4, YIPF6, STIP1, PARN, SNX1, SREK1IP1, PYCR1, COX6A1, BBS4, RAB40B, DNAJA2, INHBE, TCIM, BTG2, SPIB, NRIP2, WDR47, GARS1, NRIP1, TALDO1,
ASNS, SLC4A7, ATF3, BBX

Decreased expression (887):
DHRS7 ISOC1 CCNB2 TCEA2 KIF20A TIMM9 KIF14 STMN1 GADD45B TOP2A FOXM1 NLRP4 ANKRD10 PLK1 DLGAP5 UBE2C ACAA1 MRPS17 CDK1 CCNB1 CD320 CDC20 ASPM NEK2 PSRC1
CDKN3 KIF15 CDCA8 CENPA ZNF528 GRWD1 BASP1 YKT6 NUSAP1 TTK BIRC5 TROAP MYBL2 DDB2 CCNA2 MAD2L1 AP5M1 PIMREG ARID4A AURKB CNIH1 DDIT4 MECR CDC25B LBR
MEFV PSMA3 HMGB2 SARS2 KIF18B CDT1 HJURP CCNF HSD3B1 TMEM94 SH3BP1 CEBPD KHDC4 PCDHGA3 NLGN4X KIF4A MED28 TFPT KYAT3 CBX8 RTRAF CDC23 MKI67 ZNF552 HERC6
DCHS2 SPAG5 USP19 IFITM1 ATG14 ZNF274 B3GNT4 PRR15L FPGS GTPBP3 ZNF747 ADGRB3 KIF11 HMMR SCD5 RACGAP1 SNRPE HYDIN PSMC6 CORO7-PAM16 MRPL44 RAB3D RNF208 ZFAND1 PRKAR1B
ALLC HS6ST1 AURKA MMP11 THOC7 ZNF835 DCK MRPS27 CCNG1 OXR1 HMG20B ZNF816 ZFP91 KYAT1 TRIM66 THEM6 PNPLA6 TRAP1 UAP1L1 TMEM260 GFUS GPA33 KRTAP5-2 CENPE CAPN1
PRC1 TAF9 PLA2G15 CENPF FRG1 TSPAN32 ATP5F1D PPFIBP2 IHH HSPA1A MXD3 TIMM10 TPX2 LRRC15 KCTD11 CTDSPL BFSP2 IFITM2 OIP5 FOXRED2 DPP6 THG1L SLC37A4 BUB1 RARA
RPL36 STK11 GSTCD DNM1 CDX1 SLCO5A1 PARPBP ZNF211 PDZK1 PRRG2 EIF1B SYNE2 SUMF2 ATP5PO LOC124906741 HBQ1 CCNB1IP1 ELAVL4 RGS10 NPM3 SMARCD1 EDAR DRC4 LSM3 ZNF592
ACOD1 SPC25 ACTR10 LAMTOR2 HSD17B11 FASTKD4 ZNF593 AUNIP DEPDC1 SIGLEC15 PIGH SLC43A1 CRTAP DENND1C PAFAH1B3 MYO19 PLXNB1 LGALS3BP KRT38 CDKN1B PLEKHA4 RNF144A HOXB9 ECT2 CETP
NEIL3 SCTR TNIK ABCG4 CENPM SPHK2 RPL10L NEMF OR52A1 PGP ACVR2B COX7C ADRB3 NTAQ1 SYCP1 GRM2 RAB3A CHERP NDUFB5 LMO7 AGRN BTNL3 RAMP1 METTL4 NCAPH
GATA1 WDR18 RBMX2 NAT10 HAND2 MTHFD1 RNPEPL1 HOXB6 RWDD1 XAB2 CAPN10 SMG6 NOTCH1 CENPU ABCB8 GLB1L2 LFNG KDM4B CNN2 MVD NDC80 GPR173 CBL IFITM3 HYAL2
ADAM7 UNC13D TACC3 POLR1G MAP3K6 SLC17A1 RIPOR2 GPR31 ARHGAP15 ZNF35 DCAF10 CCDC33 SLC5A7 CYTL1 MAPT PRSS23 ROBO4 RB1 ZNF510 RIN3 ERAP2 HEATR6 ATP7B SPTBN2 CENPN
SNAPC2 CLCN5 AVPR1B ATAT1 MAGEA8 CCNL2 NFKBIL1 DDX51 CAMK2G EHMT1 NOL8 ZBTB25 INCENP ELSPBP1 RANBP6 ZBTB7B PIK3R2 MS4A5 INTS15 ZNF692 HOXB7 CDX2 CLIP2 PIP5K1B PSG2
MTHFSD OR7E24 NSA2 ARF5 TMEM222 NPDC1 CST2 EFNA3 HOXB3 IQCE SPINT4 BOLA1 C1QB PPM1A NEURL1 BTN1A1 SYT2 PMP2 PPP1R13L FBXO5 SOX11 F12 CNOT3 SPACA9 ASIC2
ITGB8 B4GALT3 FAM111A FAM204A DLEC1 ERCC6L DNAH3 SMC4 TESPA1 GTPBP8 NOX5 CHAF1B PRAMEF26 DUX4 PAX2 ATL2 OTUD3 GFRA3 KIAA0586 PAQR6 IMPDH1 IL2RA MRPL46 POLL RAB25
UBE2S MUC1 SREBF2 CT55 DNA2 P2RY2 BRS3 SLC35H1 DNAAF8 CARM1 MACROD1 TMPRSS2 NDUFA3 COQ4 SIN3B CRMP1 SCAMP4 PML ETV4 OR7C1 RPL36AL C2CD2L TBX19 TRAPPC2L SLC12A9
ENY2 GSTT2B BCL2L1 PSMG2 PRRC2A MKS1 JPH2 ADAP1 DNAJC15 CDV3 FAM124B ACOT8 PSMB10 ERAL1 CTRL MLLT10 SIGLEC5 GCH1 LETMD1 HBZ PIGQ PBK WDR55 GFRA1 NUDT18
PCBD1 NOL4 PAK4 SECTM1 CDCA3 CDK20 ANXA3 CD33 ISOC2 CCN4 KPNA2 GPX5 ARFGAP2 ABHD2 MED24 FXN DEFB126 SF3B3 AUH PCDHGA9 MMP26 DOK3 HOXB5 ZNF26 OPRK1
SYF2 TBC1D10C COL10A1 KIF23 FXYD5 RPS27L SHPK ERCC5 MRPL37 GRK6 DHCR7 MGAM CDC25C NDUFB6 APBB3 IRF4 ABCA4 SLC22A14 LAMB1 IKZF4 TOGARAM1 PSMD9 LOC128966601 PGR PSG6
CPTP CITED1 CD163 CHRNB3 RPA3 TENM4 ALDH3B2 CFP HR EPPIN FOXI1 NHP2 PGCKA1 MAP2K2 SEC61G PIWIL2 MYOG LY86 LOC107986346 SEMA4D VCX3A APBA1 CLDN7 OVOL3 PTCD3
MRPL58 DCAF15 FBXL6 SREBF1 NUFIP1 IFNA7 CRH TLR2 SPOUT1 TJP2 TMEM258 ADISSP KRT37 THYN1 LOC124907012 CHAMP1 PXMP4 SH3YL1 LOC128966570 SMPD4 NR2F6 CLCNKA EMX2 IL24 TRPM2
KCNH4 MED31 CRBN TMEM242 ZNHIT3 ARHGAP33 ZNF208 ENTR1 PCDHGA10 KIF18A EPCAM LIPT1 ZNF671 SMNDC1 GDF9 ECEL1 SLC19A2 NEUROD4 ACTN1 CAMLG KRT76 PRR7 LHX2 POLD2 PRAMEF13
HACL2 ALKBH4 PTK7 EIF3E OSBPL3 CATSPERZ PFKFB2 PTPRR KIFC1 PSTPIP2 GON4L DDTL OR1E2 NLE1 SPATA2 KIF20B SV2C GDF2 DOCK6 CLEC7A PRDM1 GCGR CKAP5 NELFB POM121L2
CCT8 SPAM1 TEX30 ZNF175 SEPSECS BATF3 OSBPL10 DPM3 CDC42EP4 IRS2 GOLGA8A DAAM1 H2AC25 ERCC2 KCNN1 CLCNKB GTF3C5 PPP1R3D ALG5 SSBP1 ZWINT GOLGA6B SLCO2B1 POLR1E HBE1
DRD4 TSPAN14 CCDC9 CHRM3 SLC27A5 BCAS2 DNM2 URM1 SCN10A TMPO APEH MED16 CTR9 LGR4 LSM2 DDAH1 B4GAT1 CDK3 ADAM30 APOBEC1 HOXD11 HDAC6 OR2S2 MRPL34 CCDC81
ECSIT ITGAE INPP5E SEMA7A ATP5F1E TBC1D17 TYRP1 C1QA ACYP1 E2F6 LSM5 HOXD9 PATZ1 ITPK1 SLC7A1 IGFBP4 RAB33B INTS5 FLOT2 HCRT TH SPON1 AGPAT3 CCNC POU4F2
DPF1 GUSB TOMM6 ENTPD6 MARCKS DAPK1 TM4SF4 SLC4A2 PRDM5 CCDC59 ACTR1B RPL26L1 TICAM1 TCTN2 ZNHIT2 ATP8B4 MAN2A2 BZW2 GYPB FOXJ1 TZMP1 SCN5A TNK1 USP6NL HS3ST1
DDX54 CKAP2 SEPTIN8 ZNF473 OGFR ZNF492 SEMA4G MTNR1B MUC16 AAAS PLP2 RRH MLANA EEF1AKMT4-ECE2 ZDHHC4 GGA3 GORASP1 TRMT5 TWNK EDDM3B LIM2 CCDC88C GALK1 PRPF4 COX11
CDKN2D NOC2L MAN1B1 AVIL SLIRP TREML2 PEG3 NAAA MCTS1 MIER2 POLR2H NCAPD3 IGBP1 TGM2 EMID1 PNLIP ATP6V1G2 PODXL2 AQP2 ABCD4 PPP1R9B CRISPLD2 PPEF1 ADGRB1 PADI1
MST1R PHOX2B CHEK2 MARCHF1 SPTBN4 SLC25A10 CYCS LUM DTYMK NCR2 OGFOD1 POU3F2 EDNRB FRAS1 TNNC1 ADGRE3 SPX MRPL16 SLC66A3 PLK4 KCND2 PPDPF SERPINF2 ANAPC1 CEP162
MCCC1 SYNGR3 PRDM16 RGS7 NXF2B PIGZ PDCD2 FNBP1L GTSE1 TBXAS1 PIK3R5 DLK2 SF3A2 RBM14-RBM4 CGREF1 SH3BP2 LY6E SMYD2 NME5 HDAC11 SHC2 GAMT SLC5A5 RSRP1 ZNF862
KCNV1 ENTPD7 CEP55 CCDC82 STARD5 CDK7 NUDT4 TRIM28 SSX5 HDHD3 ERBB3 SPTLC1 MOXD1 WDR74 EDA2R MZT2B VARS1 MARK2 VAV3 HBG1 TAFAZZIN APOL6 PCYT2 SLC4A1 CCNT1
SIM1 FDXR LRRC20 PTPN18 SPEF1 GPR161 TYR SIGLEC7 SCN1A EVI2B MYB DBR1 POU3F1 THNSL2 SP8 RAB17 PLSCR1 OXSM SRD5A1 PNMA2 DYRK4 POLRMT MEGF9 RSL1D1 SCIN
BTBD2 SYT12 ZBBX MIS18BP1 KRT75 DNAH6 NYX NUP88 DNAJC11 KCNA3 HEYL SIGLEC6 FEV ESRRA LINC02762 DVL2 ADAMTSL4 NEUROD6 PCMTD2 ELAVL2 NUP210 PPP1R26 MYD88 PSD4 LZTFL1
ANO3 AHSP KANSL3 SH3GLB2 CASKIN2 SORT1 ZNF124 CCL13 SMYD5 CMTM6 STK25 RTEL1 CNGA1 HNRNPCL1 KHSRP NBAS BORA SCAMP5 CAMK2B ATF7 NDUFS3 CHRM4 MGST2 BATF ARMC7
SNAP91 FBXO22 NCAM2 TAF4B NELL1 TMLHE RPP25 PTGES2 STX17 DCTN3 MCOLN3 PPBP HSPB1 SINHCAF TADA3 SMIM8 ATP5IF1 RDH16 CACTIN KLHL29 KHDRBS3 GNG3 DAND5 NDOR1 TAS2R13
ZFP37 BORCS8 U2AF2 SLC7A6 PHF24 KCNQ1 CTAGE1 HROB SLC1A1 CLPS XPC MAGEL2
